Organism: Homo sapiens
Source: Enrichr library RNAseq Automatic GEO Signatures Human
Set type: genes differentially expressed between conditions of a GEO RNA-seq study

Up-regulated or higher (250):
PCCB, ATRX, ANXA4, PHLDA3, EPM2AIP1, SERPINE1, TMEM140, TMT1A, CBX6, MT-ND4, ARPC4, SLC71A2, GPNMB, NEMF, CA12, PRSS23, TMED10, RNASEH2C, TSPYL1, STOX2, MTRNR2L8, EFEMP2, SNF8, KCTD20, TIMP1,
GNAI2, NFIC, LAMA5, ARLN, SERPINF1, PBXIP1, BAG1, ZFHX3, ANXA2, NUCB2, TPM1, ANXA11, CTSD, AKAP9, LAPTM4A, QSOX1, CD59, CTSB, ABCC8, VIM, CD82, LAMP1, COMT, CYP26A1, PON2,
MYL6, ATP6V0E1, ORAI2, DPYSL3, PPIC, COL5A1, CD151, TLN2, B3GNT4, ADI1, C1R, MPHOSPH8, TIMM8B, MT-CO3, DYNLL2, LGALS3BP, NALF1, MLLT11, ARMC9, RAB31, IL13RA1, ZNF493, METRN, SLIT3, FGF7,
SIX3, IRGQ, CST3, DCLK1, INAFM1, CCDC80, STMN2, MYO1C, CMTM3, SPARC, MDK, LGR5, VKORC1, PAM, TGM2, PCDH9, MT-ATP6, ZMYND8, PDIA4, KLF7, SLC12A8, PTN, IFITM3, FSTL1, PAG1,
TCTN1, NR0B1, EHD2, DST, LAMP2, MXD4, ANTXR2, TM4SF4, LARP1, ANTXR1, NDRG4, PRRC2C, TM7SF2, MLXIP, VWA1, ZBTB20, MT-ND6, MT-CO1, NEGR1, MT-CYB, RGS5, MAP1B, TM4SF1, TMEM98, ATP6V1H,
DBNL, LRBA, TRIOBP, ZBED3, LONRF2, CTDSPL, CNPY2, HRH1, MFAP2, CDC42EP4, ZMIZ1, MEX3A, MAFG, SYBU, SOX18, SLC16A3, SULF2, MATN2, COLEC11, FIBP, CD63, LPP, AC007192.4, PXDN, NQO1,
CHGA, SCN9A, MT-CO2, RGS4, SLC44A3, PLD3, MAP7, ARSD, ITGA1, UBXN11, TCAF1, TKFC, MT-ND1, TFPI2, APOE, VPS41, CERS2, NPC2, GDF11, SLC18A3, CTSA, PLTP, TBC1D8B, GAS1, EHD3,
RNASEK-C17orf49, OGG1, DCN, GNPTG, SON, HLA-C, POLR2L, HSP90AA1, MT-ND5, BGN, AKAP12, PDGFRL, TWIST2, MAPK12, MTND2P28, LEPROT, RTN4, LRP10, PRXL2A, KCNB1, PCOLCE, FADS1, BCAT1, MTATP6P1, MT-ND2,
LRRN3, REEP5, TBX2, RAMP1, DCLK3, B2M, TLN1, FUS, MTG1, HPS1, LMNA, IGFBP5, MGP, KIF1C, LRPAP1, SH3BP5, ST3GAL1, ADAMTS1, MAGEA10, COL3A1, GBP2, THY1, ASL, SLC38A1, CLU,
NPY, LGALS1, RNPEPL1, CHGB, ACTN4, EID1, MXRA8, VLDLR, GFRA2, CEND1, BMP1, MTRNR2L12, METRNL, AK1, ZNF562, IGF2R, TMBIM6, MT-ND3, AHNAK, HLA-A, APOBEC3C, IGF2, SPATS2L, TM9SF2, COMMD5

Down-regulated or lower (250):
ACP1, ACTG1, AMZ2P1, ARF1, ARL6IP1, ASPM, ATP5MJ, BASP1, BBIP1, BIRC5, BTF3, BTG1, BUB1, C18ORF21, CADM3, CALM2, CARHSP1, CCDC144BP, CCNB1, CCNI, CCT4, CDC20, CDK1, CDKN3, CENATAC,
CEP70, CHTOP, CIMIP2A, CKS1B, CKS2, CLNS1A, COA1, COPB2, COX17, COX7A2L, COX7C, CRIPT, CSKMT, CYP26B1, DBH, DCAF13, DHCR7, DLGAP4, DNAH11, DNAJC15, DPP6, DPT, DRAM2, DUSP6, DYNC1LI1,
EEF1A1, EGR1, EIF1, EIF3E, EIF3F, EIF3H, EIF3L, EIF3M, EIF4A1, EIF4B, ELP2, ERI1, FBL, FXR1, GABRB3, GAPDH, GDF15, GLUL, GNG4, GPC2, H1-10, HDAC5, HJURP, HMGB2, HNRNPA1,
HNRNPC, HUS1, IER5, IGFBP2, INPP5F, INSIG1, IPO5, IRF2BP2, KARS1, KDELR2, KLHDC2, KPNA2, KYAT1, LAMC1, LCORL, LDHB, LMO4, LPCAT4, LRRC75A, LSM5, MARCHF11, MCMDC2, MDH2, MIOS, MND1,
MPPED2, MRPL10, MYO10, NACA4P, NAMPTP1, NAP1L1, NARF, NDUFV3, NIFK, NPM1, NPTX2, NTRK2, NUSAP1, ODC1, OGA, PAPOLA, PCBP2, PDCD2, PDE10A, PDGFRA, PFDN4, PHOX2A, PIM3, PIMREG, POLR1G,
POU2AF2, PPP1CC, PTEN, PTENP1, PTGES3, PTRHD1, PTTG1, QPRT, RAB3C, RAB4A, RARA, RBFOX2, RBIS, RBM33, RBMX, RDM1, RET, RGS16, RNF114, RPF2, RPL10, RPL10A, RPL12, RPL13, RPL13A,
RPL14, RPL15, RPL17-C18orf32, RPL18, RPL18A, RPL19, RPL21, RPL22, RPL23, RPL23A, RPL24, RPL27A, RPL28, RPL3, RPL31, RPL32, RPL34, RPL35, RPL35A, RPL36A, RPL37, RPL37A, RPL38, RPL4, RPL41,
RPL6, RPL7, RPL9, RPLP0, RPLP0P2, RPLP1, RPLP2, RPS10, RPS11, RPS13, RPS14, RPS15, RPS15A, RPS16, RPS17, RPS18, RPS19, RPS2, RPS20, RPS21, RPS23, RPS25, RPS27, RPS27A, RPS28,
RPS29, RPS3, RPS3A, RPS5, RPS7, RPS8, RPSA, RSL1D1, RSL24D1, RUMY4, RYBP, SCD, SCG3, SCG5, SEC22B, SERBP1, SERP1, SIKE1, SLC25A3, SLC25A6, SNAPC1, SNX2, SPP1, STAG3L4, TAF1D,
TCEAL7, TIMP3, TKT, TMEM97, TOMM20, TOP2A, TRIM24, TRIM59, TUBB, TUBB2B, TWIST1, TXNIP, TXNL1, UBE2D3, UBE2S, UBE2T, VDAC2, WDR83, XYLT1, ZFAND1, ZNF226, ZNF277, ZNF532, ZNF721, ZPR1

Set: Chr16P11 Candidate Qprt Leads GSE113734 2
Study: GSE113734
